Set: Leflunomide-60 mg/kg in Corn Oil-Rat-Liver-3d
Species: Rattus norvegicus
Database: Enrichr library DrugMatrix
Set type: genes differentially expressed in rat or human cells and tissues after a compound
Resource: https://ntp.niehs.nih.gov/drugmatrix/

Up-regulated or higher (285):
Stbd1, Guk1, Txnip, Pnpla2, Enpp2, Abcb11, Stat3, Polr2i, Cyp3a23-3a1, Slc7a7, Herpud1, G6pd, Hspa8, C3, Ppm1f, Tmem183a, Cyb5a, Tpt1, Perp, Hmox1, Orm1, Wfdc2, Itih3, Pgap6, Cyp51,
Mgmt, Sparc, Eif4a1, Bri3, Psma4, Amfr, Mfsd2a, Dhrs1, Sdc2, Zfand6, Cib2, Eif2s1, Odc1, Uso1, Fads2, Psmb7, Tsku, Ivd, C9h2orf69, Sult1b1, Psme1, Mtss1, Gsta2, Amacr, Etfb,
Slc38a3, Cpt1a, Fabp7, Desi2, Mtarc1, Ghdc, Klf9, Nudt4, Akr1d1, Anapc11, S100a9, Ndufa3, Nit1, Cyp1a1, Vmp1, Pacc1, Slc6a18, Arl1, Ap2m1, Asic3, Usp2, Vps33b, Rcl1, Fth1, Hp,
Slc7a12, Hsd17b10, Pxmp4, Bsg, Banf1, Rbis, Fgb, Selenbp1, Cxcl1, Cd302, Pbld1, Wdr12, Gnpnat1, Mbd3, Smim14, Slc25a10, Srrm2, Rnpep, Jade1, Eef1b2, Cyp7a1, Psmb3, Serpina3n, Chrna1, Lcat,
Serping1, Tnfrsf1a, Ppp1r3c, C9, Ccdc86, Myd88, Emc10, ARD1, Acaa1b, Fmo3, Msrb1, Numb, Retreg1, Isg20l1, Pon1, Cisd1, Sumo3, Ap2b1, Prelid1, Hspb8, Stard10, Cfap20, Dus1l, Kcna2, Idi1,
Shmt2, Ace, Mat1a, Fetub, Hmgcr, Rpl32, Macrod1, Ube2b, Rai14, Rnf10, Jagn1, Larp1, Sqor, Egln1, Leng9, Mtarc2, St3gal6, Gdf15, Cope, Anp32a, Vtn, Wbp1l, Pkn3, Fbxw5, Upb1,
Ccng1, Acp2, Txn1, Acsl4, Rpl39, Stap2, Srm, Sar1b, Pmpca, Creg1, Ddhd1, Samm50, Cops4, Hsd17b2, F10, Pitpnb, Slc66a2, Ndufs7, Rps15, Ciapin1, Slc17a5, Cdo1, Sub1, UGT1A6, Sds,
Spp2, Flna, C4bpa, Minpp1, Ak2, Cpb2, Pkdcc, Cavin3, Cdv3l1, Sertad1, Nrbp2, Hmgn1, Fbh1, Cenpi, P4hb, Hpn, Rps17, Il6r, Mrps5, Zfp787, Ube2f, Pck1, Rnd2, Cdc45, Katnbl1,
Yars1, Sult1e1, Tbca, Syt11, Copb2, Rhoa, Urah, Mgat1, Slurp1, Cebpa, Ctsl, Slc27a2, Pklr, Folr1, Uox, Atp5f1c, Vps51, Trim28, Lurap1l, Rrp7a, Nedd8, Cldn3, Fahd2a, Eif2s2, Anapc2,
Tat, Atp6v0b, F5, Acox2, Ndufv2, Nradd, Tln2, Gpha2, Tprg1l, Pilrb2l2, Rab11a, Stmp1, Yrdc, Hacl1, Ppp4r3a, Clic2, Lage3, Tmed9, Timm13, Cfi, Haao, Pemt, Tst, Grhpr, Polg2,
Hrg, Slc22a18, Eef2, Cyp1a2, Tgoln2, Adam10, Comt, RGD1564906, Rbm25l1, Rarres2, Tmem176a, Usp5, Etf1, Rpsa, Trappc5, Serpina10, Echdc2, SULT1C1, Fmo5, Slc10a1, Psmc2, Rexo2, Trappc6a, Ubqln4, Mapk14,
RGD1565157, Gnmt, Gatad2b, Zp3, Retsat, Naxe, Tnf, Nr0b2, Use1, Park7

Down-regulated or lower (315):
LOC685548, Apoa2, Hsd17b6, Abcc2, Sod1, Selenof, Clpx, Zfp36l1, Adora3, Steap3, Kank1, Rbp1, Txndc15, RGD1565889, Adipor2, Dusp3, Dgat2, Icam1, Sigmar1, Mrps35, Cdk1, Hectd1, Tyrobp, Plg, Slco2b1,
Prdx2, Echs1, Mif, Pts, Ndufb5, Stt3b, Agpat2, Tmem205, Rnase4, Map2k5, Hao2, C1qa, Manf, Mgst1, Anpep, Araf, Galnt11, Cox5a, Ftcd, Mdh2, Cyp2c22, Cops9, Cd14, Kmo, Ca3,
Fads1, Rab11b, Atp5pb, Ahcy, G0s2, Hibadh, Rpl10, Rps6, Rps20, LOC120101643, Nfe2l2, Sec11c, Alcam, Ctsc, Cd74, Pecr, Rpl6, Lman1, Foxa2, Rida, Ssna1, Cmbl, Mal2, Ethe1, Otc,
Tars1, HSD3B, Pigr, Cdc50a, Pah, C5l1, Dram2, C1qb, Akr7a3, Crem, Prdx4, Ptgr1, Msmo1, Arhgef19, Nudt7, Cdh1, Baat, Aadac, Magt1, Srsf5, Ehhadh, Fmo1, Adi1, Plpp3, Atp5mc1,
Cycs, Dio1, Dexi, Fam120a, Ces1e, Sdhd, Acy1, Atp5mc2, Rps11, Ccl6, Cxxc5, Acat1, Slc25a3, Acsl5, Mrpl17, Hspe1, Ang, Pgk1, LOC498277, Tmed2, Hal, Serf2, Tent2, Nipsnap1, Ugt2b15,
Apoa5, Rnf130, Atp5f1d, Serpina3c, Cyp2e1, Slc6a13, Sdhb, Alb, Bmal1, Plk2, Nr1h3, Plekhb1, Cyp2c6, Nit2, Aldh3a2, Rack1, Mpst, Acox1, Npc2, CES5, Dnase1l3, Srd5a1, Serp1, Aox1, Inhbe,
Gstt3, Eif5, Insig2, Furin, Fabp1, Stmn1, C4bpb, LOC100910973, Crot, Canx, Dync1i2, Atp5mc3, Cyp2a2, Psmg1, Csrp1, Nlgn2, Cox7b, Gckr, Pnrc2, Vdac3, Ces1c, Cth, Nnt, Marchf6, Bola1,
Apoo, Atp5po, Acaa2, Mbl1, Nrep, Akr1c14, Adh1c, Osgin1, Apoc1, Slc16a1, Cxcl12, Pnrc1, Pabir1, Cyp4f6, Plac8, LOC100125365, Lrpap1, Sdf2l1, Ugp2, Cept1, Fbp1, Prodh1, Fkbp11, Litaf, Nipsnap3a,
Depp1, Rps7-ps20, Dnaaf9, Popdc2, Atp5f1a, C1qc, Sert1, Serpind1, Tsc22d1, Acly, Iah1, Rnf128, Ldha, Glod5, Pmvk, Btg2, RT1-Da, Dhtkd1, Asgr2, Tmub1, Fbxo9, Pgrmc2, Nptxr, Ldhal1, Stac3,
Prdx1, Hsbp1, Rps8, Cyp2c11, Cbs, Rpl10a, Hsd3b7, Nr1h4, Psma6, Atosa, Ctss, Gamt, Kynu, Igfbp3, Slc25a30, Id3, LOC120102456, Ddc, Tcp1, Isca2, Rps19, Cd1d1, Abcc6, Pccb, Ca5a,
RGD1561181, Hspa5, Ebpl, Apcs, Selenow, Oaf, G6pc1, Psma1, Dpys, Apoe, Sult2a1, Glyatl2, Ndufb8, Gc, Tmbim6, Acadm, Ei24, Fasn, Acadvl, Maob, Prph, Sec11a, Bkgd, Tfrc, Hsd17b12,
Phb2, Rpl12, Znrf1, Id2, Itih4, Tmem14c, Ephx1, Aadat, Smpd1, Vegfa, Rdh16, Adtrp, Tram1, Aif1, Avpr1a, Hprt1, Cpeb4, Slc22a1, Prodh2, As3mt, Tubb4b, Acsl1, Uqcrc2, Sult1a1, Carhsp1,
Gclm, Vkorc1, Ankrd13c, Babam2, Cyp3a18, Htra1, Taldo1, Pgrmc1, Hmgcs1, Pdia3, Gck, Diaph1, Gsta3, Tmem97, Hadh
